# Nat14 Neurogenesis Cytoskeletal Remodeling GSE94118 1

Organism: Mus musculus
Source: Enrichr library RNAseq Automatic GEO Signatures Mouse
Set type: genes differentially expressed between conditions of a GEO RNA-seq study

Up-regulated or higher (250):
Tyw2, Ado, Dnajc21, Actr3, Kdm6b, Pam, Bbip1, Spry2, Slc30a1, Nectin3, Cnr1, Sub1, Rundc3b, Adam4, Tspyl5, Dnajb11, Znrf3, Slitrk5, Iscu, Dmrta2, Uvssa, Nr2f2, Pard6g, Gm20708, Pura,
Rgs17, Rnf149, Cbx1, Nrg3, Rasa1, Rpgrip1, Ythdc2, Cacna2d1, Gm3724, Zfp946, Atad2, Hikeshi, Mcmbp, Pcdh19, Glo1, Snap91, Gm10039, Cask, Flvcr1, Syap1, Trpc3, Eif5b, Brix1, Lrrc8a, Prrc2c,
Carnmt1, Ankrd13c, Tusc2, Myef2, Rps2-ps13, Rbm15, Ppm1h, Aldh1a7, Eif3j2, Mal2, Sel1l, Zfp318, Dact1, Cenpk, Gkap1, Gpcpd1, Rap1b, Smg1, Rdh14, Dcaf6, Pcgf6, Bfsp1, Lrch2, Ppm1e, Utp18,
Asf1a, Peli1, Rps24-ps3, Tes, Lyrm4, Ranbp1, Pgm2l1, Calm2, Carf, Atp2c1, Adam10, Tspan17, Setd1b, Cbx3, Znf41-ps, Hace1, Midn, Fgf10, Arhgef28, Hmcn1, Sfpq, Cdk5r1, Afap1l1, Gm9602, Tial1,
Ccdc18, Taf2, Fubp3, Ccnl2, Cox7c-ps1, Pan3, Vrk1, Bend6, Zfp991, Fnip1, Adcy1, Pou6f2, Tmf1, Trappc6b, Slc39a1, Map3k1, Chd2, Dynlt5, CR974586.6, Ybx1, Zscan26, Syt4, Sap30, Slitrk2, Glmn,
Zfp708, Cux2, Gcg, Bmi1, Ppp4r3a, Dmrtc1a, Plk2, Pabpc4l, Klhl9, Gm17084, Rbm26, Rp9, Cdv3, Rbms1, Nkiras1, Serbp1, Cd59a, Lgr4, Camta1, Jrkl, Abcg1, Sh2d1a, Tars3, Gm7887, Wasf1,
Cd200, Paip1, Pcdha4, Zfp948, Pkd2, Yod1, Ap1ar, Cyp4x1, Cenpw, Itpripl1, Inpp5e, Rad18, Ift57, Zbtb21, Notch2, Pcdha5, Frmpd4, Rimklb, Tmem230, Vapa, Sertad4b, Dbpht2, Gabra4, Ccdc34, Zc3h14,
Yme1l1, Rps6ka5, Ccn3, Fn1, Sema4b, Otud1, Hsf2, Fam124a, BC005561, BC030500, Rab24, Stx3, Gpr85, Birc6, Hipk3, Dnah8, Mgat2, Irak1bp1, Pcdh7, Nmt2, Mpo, Gm44063, Micu3, B4galt6, Skil,
Faf1, Rap2b, Nsun2, Zfand5, Rxylt1, Zfp622, Celf2, Gm6644, Gls, Zranb1, Gm5909, Dennd5b, Zfp984, Gm12693, Bmp2k, Ndufaf6, Spag6l, Cachd1, Heca, Runx1t1, Lrrc2, Ywhah, Pdcd4, Schip1, Srsf2,
Zfp281, Gap43, Cox11, Mlf1, Dipk1a, Scg2, Mios, Irs2, Taf1d, Nsmce3, Wtap, Ppm1d, Gsk3b, Taf5, Atp2b4, Clasp2, Ggnbp2, Hemk2, Nemp2, Gsdme, Glo1-ps, Ric1, Zbtb38, Mmachc, Mysm1

Down-regulated or lower (250):
Aacs, Abat, Abcb9, Abhd4, AC149090.1, Acsbg1, Acss1, Actr1a, Adora2b, Afap1, Agpat1, Agt, Ak1, Alas2, Aldh16a1, Aldh1l1, Aldh4a1, Angel1, Angptl2, Ano10, Ap1b1, Apbb1, Arf1, Por, Arhgap1,
Arhgef10l, Arl15, Asb6, Atf6b, Atosb, Atp5f1b, Atp6v0e2, AW551984, Axl, Bcan, Bcat1, Brinp2, Brox, Carhsp1, Cbs, Cd109, Cd151, Cd2bp2, Cd74, Cd99l2, Cdca7, Chmp3, Chst15, Chtf8, Ckb,
Cnpy3, Cntn2, Cntnap3, Coa5, Coasy, Coro1b, Cs, Ctsd, Dcaf7, Dctn2, Ddah2, Dhcr7, Dhx35, Dhx8, Dkk3, Dpp9, Dscaml1, Dusp4, Dynlt1a, Edar, Edem2, Eif5al3-ps, Emid1, Entpd2, Ephx2,
Ezr, Faap100, Fam53a, Fibp, Rufy3, Gbf1, Rgs16, Gfra1, Ggt7, Glb1l2, Gm13394, Gm14444, Gm15429, Gm19680, Gm20518, Gm20605, Gm28437, Gm28438, Gm28661, Gm7293, Gm9847, Gng7, Gpaa1, Gpc2, Gpd1,
Gpr37l1, Gps1, Grina, H2-D1, H2-K1, Hbb-bs, Hbb-bt, Hid1, Hmga1b, Hmgcs2, Idh2, Ipo13, Ipo4, Jakmip1, Kctd20, Kifc1, Kmt5c, Lgi4, LHFP, Lipg, Llgl1, Lnx1, Lrrc56, Lypla2, Bap1,
Medag, Megf6, Men1, Mfge8, Mfng, Mfsd1, Mfsd2a, Mgrn1, Mid1ip1, Mier2, Mims2, Mlc1, Mpped1, Mta2, Mthfd1, Mvk, Mybpc1, Mycn, Myom3, Naa60, Nadk, Nat14, Ndrg3, Nfyc, Npdc1,
Cnp, Pa2g4, Papss1, Pcdhb2, Pcdhga2, Pcdhga8, Pcdhga9, Pcdhgb1, Pcdhgc3, Pcsk1, Pde1b, Pdgfrb, Pdk2, Pea15a, Pef1, Pex5, Phgdh, Pigt, Plekhg2, Plekho2, Plod3, Pou3f4, Pou6f1, Ppm1f, Ppp1r8,
Prelid1, Prex1, Prpf19, Ptbp1, Ptp4a3, Pwp2, Pygb, R3hdm4, Rab11b-ps2, Ranbp3l, Rassf10, Raver1, Rbck1, Rcc1, Rfwd3, Rgs1, Rgs3, Rlbp1, Rnasel, RP23-145I16.3, RP24-78F23.1, Rpl15-ps3, Rpl36a-ps2, S1pr3, Sbk1,
Scarb1, Sh3bp4, Sh3gl1, Shmt2, Sirt2, Slc16a3, Slc25a19, Slc25a22, Slc27a1, Slc35h1, Nat2, Slc38a7, Slc39a9, Slc52a2, Slc6a11, Smpd1, Snx8, Sppl2b, Srebf1, Add1, Srp68, Stag3, Tbc1d13, Tcf25, Tcirg1, Tcte2,
Tjap1, Tkt, Tmem129, Tmem14c, Tmem151b, Tmem198, Tmem86a, Tollip, Trappc9, Tuba1b, Tyro3, Ucp2, Vangl2, Vash2, Vipas39, Vopp1, Vps11, Vps52, Wdr46, Wdr48, Wdr81, Wwp2, Zfp251, Zfp747

Study: GSE94118
